Organism: Homo sapiens
Source: CM4AI KOLF21J CRISPRi Gene Perturbation Atlas, Harmonizome

Up-regulated genes (274):
STAR, HSPB1, FETUB, CHORDC1, TMED2, CFC1, BCORL1, GCNT3, YPEL4, TBC1D10C, CNGB1, ADAM18, RGPD6, SLC5A7, FKBP4, TSPAN16, DSPP, SNTN, IGFN1, GIMAP2, NWD1, ALKAL1, FAM171A2, THAP4, ESR1,
NPIPB8, ADAMTSL5, ALDOB, BRD1, DNAJC24, SYCP1, POTEJ, SULF2, ASB15, OR1L6, PAG1, MROH2B, PON3, PLB1, DLG5, TTLL8, PRG4, MPPED1, NIPSNAP3B, PLEKHG7, MROH1, DPPA3, LIFR, RPA4, MBTPS2,
DRC7, SSTR5, ANKRD53, CGB3, KRT222, ARMC12, MEP1A, PAX7, MINDY2, OLFML2A, ANXA10, PPP1R27, CACYBP, UBE2H, DEFB134, PTGDR, GJB2, ANKS4B, SCGN, PCSK7, PPRC1, SMPD1, SMKR1, IL6, DNAI7,
HSPE1, ADH1A, KIAA0586, INHBB, CPB2, MROH5, SPEGNB, CMTM2, GREB1, FIBIN, SUPT20H, TXNDC8, TRIM77, ARL5C, CDH15, TNFRSF19, LTB, CLEC20A, LRIT3, C4orf50, TAPBPL, C2orf66, FGF8, RPAP1, GPAT2,
TAS2R13, AWAT2, RNF227, SNX27, DGKB, LGALS4, PROK1, CISH, BCLAF1, ZNF831, LSP1, DEFB136, PPP1R14D, NT5C1B, MYLK2, BTNL2, TMPRSS12, TUBA1C, GDF9, CLEC4C, ZNF776, HSPH1, ALAS2, SLC51B, ZC3H11D,
SLC6A18, NAPRT, HSPD1, NXPE4, SOFU1, ASRGL1, PHOSPHO1, TACR2, BTLA, MYEOV, HES7, LRRC10B, PAX6, RAB7B, SAPCD1, PNPLA1, NACAD, TYR, RGS11, PTH, MYBPC1, DNAJB6, NEURL3, SLC49A3, PRR18,
SCT, H2BC9, MSX1, BMX, COPA, ZGLP1, METTL21C, SMG5, LY6G6C, PAFAH2, SLC25A31, VWA5B2, RGPD4, POLR2J2, CD27, NR1I3, ADAMDEC1, RNF130, HSPA1B, PTPN7, TTK, TTYH2, FABP2, WDR35, IFITM2,
ACOT1, PRR23A, PUS7, CCNI2, SCNN1B, DDN, HSP90AA1, PPEF2, HSPA1A, CHRNB2, PSPC1, POU3F1, AKR1C2, CD38, NTN5, AAR2, TAF7L, FTSJ1, CALML5, RGPD3, DEFB131B, IDI2, KRT80, MID1, HSP90AB1,
SERF1A, CPSF4L, AHSG, IL1A, TPPP, GSTA1, GPD1, PVRIG, HCFC1, FGFRL1, DRC1, NBPF10, LYNX1, ACSL1, PPME1, ZNF483, OLAH, PRKCD, C20orf204, TDRD9, PPP1R3G, POLD3, MAEL, NPIPB15, AQP6,
SST, SCG2, TNS4, MCL1, XPNPEP2, FAM167A, IL12A, MAGIX, OR52N4, TGFA, IQUB, ADGRA3, PLCZ1, PSMC6, CLEC4M, HBZ, IRX4, CYS1, CCER2, RPL7L1, YWHAB, CLEC2B, MEIG1, CRHR1, PIGC,
SLC2A2, GLP2R, APOBEC3A, BIRC7, CD226, CKS2, CX3CR1, POU3F2, SPINK4, FAM3D, JAZF1, HLX, MRLN, OR6B1, PRSS3, HDAC9, TRIM8, DPF3, AHSA1, ADAM33, NDNF, ZFP92, KPNA5, NECTIN3

Silenced gene: HIKESHI
